# Kaempferol

Organism: Homo sapiens
Source: Enrichr library LINCS L1000 Chem Pert Consensus Sigs
Set type: genes differentially expressed after treatment with a drug or compound
Resource: https://maayanlab.cloud/sigcom-lincs/#/Download

Up-regulated or higher (246):
NEFH, IFI30, GLTP, ALDH8A1, ABAT, AUTS2, REEP1, KIF14, IFIT1, PNMA2, NKG7, COL6A1, APOF, PLA2G2A, PENK, SCG5, RBP4, CYP39A1, CAPN3, RCAN1, KCTD12, AKIRIN1, GAP43, F13A1, CEACAM5,
RCAN2, AGTPBP1, DLC1, MAGEA12, MXRA7, SNX10, KIT, PCDH9, ACTG2, ZNF423, ADAMTS1, RNASE3, DIRAS3, GRB14, CX3CR1, SMC1A, EIF5A, MACF1, PCP4, IL2RB, FAM222B, KDSR, IL13RA2, GLS2, GLS,
MTUS1, PODXL, AOC1, ALDH1A2, TBCB, COL9A2, AFP, CD93, CLIC4, MS4A6A, TSPAN6, CDA, PGGHG, FNBP1, SHC1, SH3BGRL3, VAT1, CAPNS1, PKP2, FAT4, EPHA3, FEZ1, NRN1, FGL2, TDO2,
TAF7, RBM34, BPHL, PCOLCE2, LAPTM5, MAPKAPK2, ANXA5, SCG2, SFTPB, APOA1, POSTN, SNCA, SV2C, CDC25B, FABP1, TGFB1, GPI, CYP26B1, SPINK1, ID3, PRKCQ, SYT1, IFITM3, TOMM34, RNH1,
CANT1, COL3A1, FPGS, LGALS1, MATN2, POLR2I, ASCC3, RBBP8, ANXA3, SHCBP1, NEFM, SERPINA1, ANK3, UAP1, CAP1, ITGB2, TMEM176A, ERG, PRG4, IGF1R, TIGAR, ALOX5AP, PSD3, ENPP2, BGN,
NSMF, CD8A, GAMT, PTPRD, TGFBR3, AGT, PUDP, ANXA6, FGF13, FAXDC2, SERPINA5, PGAM1, OGDHL, ITM2A, SRPX, ZIC1, SRP72, SERPINA3, NUTF2, IFITM2, TNNC1, RGS4, EGR2, LAMB1, GZMB,
CD14, SORBS3, ABCA8, TAGLN2, ACTA2, ADO, ADCY1, TSPAN12, PKIA, PEBP1, FOXJ3, ISG15, STUB1, ATG3, ATP8A1, HPRT1, TUBB2B, WWTR1, DSTN, GNAQ, LEF1, PLBD1, RGS5, PER3, SLA,
SLPI, DST, TMEM255A, FAR2, VSNL1, SCRN1, DPYSL3, ATP8B1, PAIP2B, TWIST1, SLC1A1, QKI, HIGD1A, IRS1, SCAF11, NKX2-2, PON3, GATA6, GNAS, ADGRG2, ACOT7, GCA, GALNT2, VPREB1, HAMP,
ICAM2, HERC5, SYNGR3, MGP, IFI27, C7, SDC2, NT5C2, FHL1, SORL1, APOLD1, LAMP5, NPY1R, PRDX6, ADGRA3, GHR, CEACAM6, JAK1, PEG3, OLFML3, CSRP1, MAGEA3, LYPD1, NLGN4X, HSP90AA1,
SCNN1A, LPCAT1, PPT1, VTI1B, MAGEA6, TPM2, ITGAE, AKR1D1, SIDT2, DMD, CCN1, IFI44L, EML1, FERMT2, CTPS1, ZEB2, IFI6, IGFBP5, SLC75A1, PLLP, VNN1

Down-regulated or lower (248):
ABLIM1, AGR2, AHSP, AK4, AKR7A2, AKR7A3, ALCAM, ALDH1A1, AMMECR1, ANKRD28, APOC1, AR, ARID1A, ARL4A, ARMCX3, ASPH, ASS1, ATF3, BIK, BTG1, CAMK2N1, CD36, CD44, CD52, CEBPB,
CGA, CHAC1, CHIC2, CHN1, CHST1, CIAO3, CLCA2, CLCN3, CLU, CNOT4, CNTN1, COL11A1, COX7B, CPA3, CRIP2, CSGALNACT1, CST6, CSTA, CTSH, CTSK, CXADR, CXCL3, CXCL8, CYB5A, DDIT3,
DDIT4, DDX3Y, DEFA5, DEPP1, DFFB, DLX5, DNAJA3, DNAJB9, DNMT1, DUSP1, DUSP2, DUSP4, DUSP5, EEF1A2, EIF2D, ELF1, EML3, EPHX1, EPS8, ETV1, FADS1, FASN, FCMR, FGF9, FMO5,
FRY, FTH1, G6PD, GABRP, GAL, GDF15, GLA, GPRC5C, GREM1, GSAP, GTF2B, GTPBP8, GULP1, GYPC, HBD, HCCS, HERPUD1, HEXA, HLA-DQA1, HNMT, HPCAL1, HYOU1, IER5, IL15, IL1R1,
INHBA, IRS2, JUP, KCNN4, KDM5D, KLF9, KLK8, KRT15, KRT18, KRT23, KRT8, LBH, LEPROT, LGR5, LOX, LXN, MANF, MARCKSL1, MBP, MDK, MELK, MICU2, MID1, MITF, MLPH,
MME, MMP1, MMP11, MMP12, MMP14, MMP19, MPHOSPH8, MRPL49, MRPL57, MRPL58, MRPS16, MTA1, NDUFB5, NHERF1, NIT1, NR1H2, NR4A2, NRIP3, NT5E, NUP58, NUP85, NVL, PCK1, PCK2, PCLO,
PDCD4, PDE4B, PDE8B, PDIA4, PELI1, PHKA1, PHLDA2, PIAS1, PITPNC1, PLAAT4, PLAU, PLIN2, PLPP3, PMM2, POLR1D, PPOX, PPP1R15A, PPWD1, PRKAR2B, PRKCD, PSPC1, PTGS2, PUF60, PYCARD, RAB13,
RARRES1, REG1A, REG3A, RFC5, RGCC, RGS2, RNF6, RPS4Y1, RRS1, RXRA, RYBP, S100A7, SAT1, SCD, SDC3, SEC61G, SEMA3F, SERPINB7, SERPINB9, SIGLEC15, SIK1, SLC16A6, SLC22A4, SLC30A1, SLC3A2,
SLC7A1, SLC7A11, SLC7A8, SLCO4A1, SMAD1, SMPDL3A, SPON1, SPON2, STC2, SUPV3L1, SUV39H1, TBL1X, TBX2, TBX3, TCEAL9, TFAP2C, TGIF1, THEM6, TKT, TM4SF4, TMC5, TMEM214, TNS3, TOB1, TRIB3,
TRIM16, TSC22D1, TSC22D3, TSPAN4, TST, TTC9, UBAP2, UBQLN2, VEGFA, VEGFC, VPS35L, VTCN1, WSB1, XBP1, YIPF6, ZCCHC8, ZDHHC6, ZHX2, ZMYM2, ZNF532, ZNF544, ZNF586, ZNF652
